Gene set: SDHAF1
Species: Homo sapiens
Database: Harmonizome dataset CM4AI KOLF21J CRISPRi Gene Perturbation Atlas
Set type: gene perturbation
Association: gene-gene perturbation associations by differential expression of gene A following perturbation of gene B
Measurement: gene expression by RNA-seq

Increased expression (216):
RPA4, PRSS37, MROH5, PPP1R14D, GCM1, TAL2, APOC4, VTCN1, ZAR1L, GFRA3, HSPB6, CCL27, DERPC, RAB7B, CNGB1, GREP1, ART4, MPP4, SIDT1, LRRC25, CD8B2, MINAR1, SLC30A2, PCDHB1, CCL3L3,
CCNB3, NXPH4, PI16, OR5B12, SLC26A4, OR52H1, NKAPL, SLFN11, MS4A6E, HMX1, CLEC14A, TREML1, OR51T1, LRRC63, PLA2G10, BHMT2, WNT8B, MYO1G, CX3CR1, CPB1, CD69, MRC1, OR1L6, NRROS, ADGB,
TRIM74, SPINT3, CASP4, MEP1A, TNFRSF19, ACKR5, OTOR, OR2T8, CYP21A2, CD300LF, PTH1R, TMOD4, TLE7, TOMT, PLAAT4, JAML, CCDC190, GARIN5B, AKAIN1, C20orf204, LOC124903372, NOTCH2NLB, REELD1, OR6F1, ADRB1,
DAO, OR51B6, FCER2, CD79A, TLR6, TLR4, AWAT1, SLAMF1, SLC9A3, PIWIL1, SAA2, C7, LRRC70, NPIPB8, MS4A5, FAM228A, SAG, ERLN, SLC36A3, TESPA1, MRGPRE, CH25H, AKR1B10, GFI1B, GAL3ST2,
LRCOL1, SLC25A52, HS3ST6, ERMN, OR3A1, CEACAM16, TCF21, PRND, PRSS54, OR13A1, POU3F2, EFCAB9, AQP2, LRRN4, LMX1B, NMBR, CLEC1A, CD28, IBSP, SIGLEC16, ANKRD55, LY96, PTPN20, IL19, EVPLL,
FOXE3, URAD, SULT2A1, KLHL41, DUOX2, AMER3, GHRH, PIK3R6, GPT, RNF224, POTEC, PPP1R3G, FCGR3B, HEPACAM, CEACAM21, MS4A12, LANCL3, TPH1, AMDHD1, FGF10, PSG9, SULT1C3, TGM3, AXDND1, SLC9C2,
AHCY, PLA2G7, TOGARAM2, FADS2, CEACAM19, TMEM39A, IQCE, MPL, ADK, PPP4R3A, E2F6, CHMP7, SEC24C, ST14, GJA5, GPR62, THSD1, SPDEF, CYS1, APBB3, ZNF324B, PCDHB13, BAAT, PIGZ, PCDHA6,
AZGP1, RTCB, CBX1, PIK3AP1, KCNMB2, IFT46, SLCO5A1, CPSF1, SNRPC, DEGS1, MEGF6, VARS1, BLVRA, KIAA0930, ZNF41, DGKA, DRC5, CD19, CLEC19A, CDCA7L, SPMIP3, FTCDNL1, TENM2, RAD23B, PSMB9,
SWI5, DBX2, SH3BP5L, FGF13, SCARB1, GLUL, RAD21, PSMG4, ENTPD5, GOLM2, CRIPT, AASDH, CHODL, NDUFAF1, WHRN, ZNF785

Decreased expression (88):
LYG1, GHRHR, IP6K3, ALOX15B, ARL11, BTC, DNAJB13, ABCC9, CST7, OR2AG2, ATL3, FGF16, GJB3, LRPPRC, GLRA1, ASPA, UBE2U, TSHZ1, PTGER2, KLK3, IL16, MFAP4, PRR4, TEX46, GLYATL1B,
PEAK3, DAW1, TRIM7, LOC124906010, CCN3, PTPN11, RND1, ZC3H11C, FER1L6, RTKN2, FRAT1, ZSWIM5, RBM5, ZNF628, KCNT2, SNX1, PTCHD4, FCSK, BRD4, PLCXD1, SEC14L4, ATP6V1G2, SYT16, RGPD2, KRI1,
LAMA4, PCDHGB6, MC1R, REP15, LRRC8C-DT, PLEKHO2, COL9A2, KLHL5, RNF208, UPK3BL1, RIMBP2, DDX43, SPECC1L, SNAPC2, FBRS, CDCA8, ZDHHC4, HCCS, CLEC4G, NEXMIF, PPIL4, ENPP4, NEDD9, YIPF5, MYL11,
PTPN9, ZBTB24, MGAT3, PSD3, SNRNP200, C2orf81, MRAP, VMA21, PLEC, CIDEB, OTOGL, CADPS, ARHGEF25
